Gene set: HdhQ111/111_Knock-in_GDS4534_744_mouse_Striatum and cerebellum
Species: Mus musculus (genes given as human orthologs)
Database: Harmonizome dataset GEO Signatures of Differentially Expressed Genes for Gene Perturbations
Study: GDS4534
Link: http://www.ncbi.nlm.nih.gov/geo/query/acc.cgi?acc=GDS4534
Set type: gene perturbation
Association: gene-gene associations by differential expression of gene A following perturbation of gene B
Measurement: gene expression by microarray

Increased expression (229):
OAS1, MACROH2A2, CHST6, CDS2, KLK9, NGEF, DMC1, SOSTDC1, UGT2B17, SMCO3, HHEX, BMP6, CDH17, FCRL1, UGT2B10, BRINP2, LRRC4B, KCNE2, PARPBP, GRK2, ANO8, SDR9C7, GRM4, TBX6, CELA2A,
MBNL3, PNMA8B, HYCC1, AMMECR1, HEMGN, TRANK1, PAK3, PRDX6, ELAVL3, KL, UPF1, UNC13A, APOH, PCDHB4, SIRPA, KRTCAP3, GIMAP6, FOLR1, TRIML1, STK25, RAB40C, PTPN5, UPK3A, CPLANE2, TNFRSF11A,
IGFBP5, RS1, DENND4A, KLF10, KDM4D, SLC7A9, TEKT5, CYP2C9, PDCL2, VAMP2, SNAPC1, CISD3, TET2, GAPVD1, KCNB1, SLC12A5, GEM, DLG2, TMEM202, SLC13A4, DLG4, VGF, COL4A2, MRPL51, RTL8C,
KCNJ13, INSC, DNTT, ADAM28, DYNC1LI1, PROX2, TYRO3, TRAPPC2, VPS33B, SLC36A2, FAT3, ALDH1A2, GNRHR, KCNAB2, GPN1, ANKLE1, BICDL2, ASPRV1, DIO2, TRPV6, MS4A2, HBE1, HCRTR1, GSG1, SCRT1,
TP53I11, NTMT2, EHMT1, VIP, KCNIP3, GPX6, C1QB, B3GNT7, FANCF, SCAMP5, GPX3, AURKB, PARD3B, YPEL4, STAC2, AGPAT1, ADCY1, CD200R1, PRCC, CD86, SPATA4, LPAR4, CD164L2, KIF5A, ECEL1,
C1QC, GXYLT2, SCHIP1, PTPN20, KRTAP3-3, NR1H4, CHTF8, C1QA, NPAS2, CTSE, COL5A1, CLIC6, IGFBP2, TCIRG1, IFIT2, HEATR5B, SLC51A, PIMREG, TMEM59L, TBK1, MYPN, ENPP2, RAB3A, PAIP1, GATA1,
CDCA2, TACR1, BFSP2, EIF2B2, ACOT12, SRD5A2, PNPLA3, XAF1, KMT2C, MITF, ATP6V0A1, KRT7, KHDC1L, FSCN1, PCED1B, BPIFB3, CDC37L1, XCL1, HOXC6, STOML3, GALNT3, H3C8, KLHL42, NUDT12, FXYD3,
PEX11G, GABRR2, HYOU1, STAP1, KCNJ5, TXK, CALML4, LSM11, FSD2, GPR25, KIF28P, MAPK8IP3, TTC12, ANKRD17, CCND1, JPH2, DDN, TTR, LYPD1, MYL6B, SNAI3, TUBA8, USP12, DOK3, HSD17B10,
SINHCAF, MYLK4, HSP90B1, IL36A, NCLN, RNF122, LSM12, LRRC15, SLC18A1, CAMKK2, PDE6B, ZIC4, HOXB7, RGS11, GOLT1B, CNGA4, EPGN, IL7R, PLAAT5, CHRNA6, TBX2, CCL24, TBCC, CAMK1G, CCDC73,
NAT8, SLAMF8, NTN3, RGS8

Decreased expression (249):
ACBD3, ADAMTSL1, ADAT2, ADCY4, ADSS1, AGMO, AKR1B10, ALAS1, AMY2A, ANGPT4, ANGPTL6, ANO4, ARF5, BAG3, BANP, BLTP2, BRWD3, BTG2, BTNL9, CARD6, CARTPT, CASP2, CCDC85B, CCN2, CCT6B,
CDCP1, CDHR1, CDX1, CH25H, CHMP5, CIART, CILP, CIRBP, CLCA2, CLDN11, CLDN5, CLEC3B, CLEC4A, CLK1, CLMN, CNNM1, CNTLN, CNTNAP2, COL26A1, COLEC10, COMP, COQ10B, CPLX3, CPVL, CRY1,
CRYBB3, CTHRC1, CWC22, CXCR2, CYGB, CYP4A11, DAB2IP, DACT1, DDAH2, DDHD2, DDIT4, DDX3Y, DMKN, DNAJB14, DTX3L, DUSP1, DUSP14, DUSP28, DUSP4, DUSP5, DYSF, EFNA1, EML2, ENTPD3, EPHB4,
ERAP1, ETNPPL, EXT2, FABP4, FABP9, FAM229B, FBXL18, FGF1, FKBP14, FNTB, FOS, FTSJ1, GALC, GALNT2, GALNT7, GDPD1, GEMIN5, GFRA4, GNB4, GOLGA7B, GOLT1A, GPN2, GPRIN3, GRPR, HHIPL2,
HLA-E, HLF, HOXA10, HOXB5, HS3ST6, HSPA2, HSPA4L, ID1, IDH2, IER2, IFI30, IFT56, IGSF8, IL12RB2, IL1RAPL1, IL20RB, IL33, INCA1, ING4, IRS2, JUNB, KBTBD6, KCNG4, KCNJ12, KDM3A,
KIF12, KLK6, KRT12, KRT39, KRTAP26-1, LANCL3, LEP, LOC101928761, LOC728392, LPCAT4, LRP6, LYPD6B, MANBA, MAP2K6, MAPK1IP1L, MASTL, MAX, MAZ, MED20, MFGE8, MGP, MPEG1, MRPL14, MRPS18C, MSH4,
MTM1, MXRA8, MYF5, NDEL1, NELL2, NGF, NPAS1, NPRL3, NUDT19, NXF3, OLFML1, OR51E2, PADI2, PAM, PARP12, PCDHB3, PDE11A, PDK4, PDLIM2, PER1, PER2, PFDN5, PHACTR2, PHTF1, PLAU,
PLEKHA4, PLEKHJ1, PLXND1, PMP2, PROCA1, PROM1, PSMB1, PUDP, RAB3B, RAD52, RASGEF1A, RET, RGS14, RIPK3, S100A6, SBSN, SCARA5, SHISAL1, SLC4A11, SLC9B2, SMAD9, SMG1, SNCB, SP4, SSH3,
STARD7, STK10, STK32A, SYNDIG1L, SYNE1, TAC3, TAF11, TAOK2, TBC1D21, TBCCD1, TDRP, TEX14, TINAG, TIPARP, TMCO4, TMEM117, TMEM14C, TMEM207, TMEM225, TMEM51, TMIE, TMIGD1, TOMM20L, TPD52L1, TRAF3IP3,
TRIM16, TRIM29, TRIM59, TSPAN10, TTC23L, TTC9B, ULK4, UMOD, VRTN, VSIG1, VTA1, WDFY4, WDSUB1, YBX2, ZDHHC23, ZDHHC9, ZHX2, ZMYM1, ZMYM5, ZNF445, ZNF507, ZNF519, ZNF711, ZSWIM7
